Striatum Protein Module pM47 (Bisque4) PMID26900923
Homo sapiens, Enrichr library HDSigDB Human 2021

Study: PMID:26900923
Set type: gene signatures collected for Huntington's disease research
Resource: https://www.hdinhd.org/

Genes (256):
ABHD14B, ABLIM1, AGL, AHNAK2, ALDH18A1, ALDH3B1, ALDH3B2, ANO6, AP3B1, APLP2, APP, ARHGEF17, ATP2B3, BCLAF1, BIN1, BZW1, CA4, CAMK2G, CAPN5, CCT8, CD200, CEP170, CHP1, CKAP5, CLASP2,
CLCN3, CLCN6, CLMN, CLPP, CLPX, CLTA, CLUH, COG4, COTL1, COX7A2L, CTNND1, DDX23, DDX46, DHX15, DIP2A, DIS3L2, DOCK2, DOCK5, DOCK7, DRG2, DST, DUSP15, DYNC2LI1, EDF1, EEF1A1,
EEF1A1P5, EEFSEC, EIF3C, EIF3CL, EIF4G2, ELP3, ELP4, EML1, ENAH, ENPP2, EPM2AIP1, EPS8, EXOC8, FAM120C, FARSA, FASTKD2, FKBP15, FKBP4, FLNB, FOLH1, FOLH1B, FOXK2, FRMD4A, FZD2, G3BP2,
GALC, GALM, GALNT1, GAPVD1, GDAP1, GFAP, GLB1, GNA13, GOLM2, GRB14, GRK2, GYS1, HAPLN2, HEXB, HSD17B11, IARS1, IGFBP5, IK, IKBKB, INPP1, INPP5B, INTS7, ITCH, ITGA7, ITGAV,
ITGB8, JAKMIP3, JAM3, KCNAB2, KCTD10, KDM1A, KDSR, KHDRBS1, KIAA0930, KIF2A, KLHL5, KPNA4, KRAS, KRT222, KTN1, LAMP1, LBR, LGI3, LPCAT2, LYSMD2, MACF1, MAP3K4, MAP4, MAP4K5, MAPK10,
MAPK15, MAPRE1, MOBP, MON2, MPRIP, MRPL13, MRPL18, MRPL2, MRPS22, MRPS24, MSRB2, MTMR2, MTSS1, MYCBP2, MYO1E, MYO6, NAA25, NAGA, NDRG1, NDUFAF4, NEK9, NICN1, NME3, NMRAL1, NPLOC4,
NQO1, NR2C2, NUP107, PACSIN3, PADI2, PANK4, PAOX, PDCL3, PDE12, PDS5B, PDZD8, PHACTR4, PHKA1, PHKB, PIK3CB, PLAA, PLAAT3, PLD1, PLGRKT, PLS1, PLXNA3, PNPT1, POGLUT1, PPCS, PPP2R5A,
PPWD1, PROM1, PRPF6, PRR18, PSD2, PSMB8, PSMC1, PSMC5, PSMD11, PSMD6, PTGES3, RAB3GAP1, RAD23A, RBM25, RBM5, RHOG, RICTOR, RPL10A, RPL18, RPL21, RPL27, RPS11, RPS27, RPS6KA1, RUFY2,
S100A16, S100A6, SCAF4, SELENOO, SET, SETSIP, SLC12A2, SLC39A10, SLC3A2, SMARCA5, SMPD2, SNX13, SNX27, SORBS2, SPAG9, SPARCL1, SPRYD4, STAT1, STAT3, STRBP, STX12, STXBP1, SUOX, SYAP1, SYNJ2,
SYNRG, TBC1D9B, TBCA, TBK1, THNSL2, THY1, TJP2, TMEM198, TMOD2, TMPPE, TNKS, TOP2B, TPD52L2, TPGS2, TPM4, TPP2, TRAF3, TRAPPC3, TSLIG3A, TSPAN14, UBE4A, UBQLN1, UCHL5, UFL1, VAMP7,
VBP1, VPS33A, WDR35, XRCC6, ZBTB11, ZMPSTE24
